# Aldosterone-0.065 mg/kg in Saline-Rat-Heart-3d

Organism: Rattus norvegicus
Source: Enrichr library DrugMatrix
Set type: genes differentially expressed in rat or human cells and tissues after a compound
Resource: https://ntp.niehs.nih.gov/drugmatrix/

Up-regulated or higher (279):
Lum, C7h8orf82, Dync1li2, Mfap5, Gadd45a, Pfdn1, Xirp1, Pde2a, Jun, Dram2, Itpa, Pdk4, Ccl2, Gsta2, Zeb1, Gstp1, Nek7, Stard7, Tle5, Dusp7, Ldha, Banf1, Dao, Cox14, Marchf6,
Phlda1, Tagln2, Slc38a2, C1qbp, Ddx6, Sub1, Folh1, Atp6ap2, Golga4, Kcna2, Csrp3, Ube2f, Fez2, Mrpl17, Eif4g2, Nptxr, Rnf19a, Mfn1, Hrg, Popdc2, Ghdc, Cryab, Acaa2, Trnt1, Atf3,
Cavin3, Ppp1cb, Irf7, LOC120102456, Jup, Tacr1, Ube2z, Prkar2a, G3bp2, Esam, Slc7a12, Itgb1, Pnpla2, Depp1, Pgam1, Mrpl28, Eif5, Tmem50b, Rbpms, Kcnk3, Bpgm, Timm44, Fam174a, Arl8b, Alpk3,
Alas2, Atp5mc1, Wsb2, Rtl8a, Dlat, RT1-DMb, Paqr6, Amhr2, Fhl2, Mybpc3, Dusp2, Msl1, Gfm1, Lypla1, Dapk1, Btbd1, Dus1l, Immt, Atp1b1, Sulf2, Col5a1, Podxl, Lage3, Strn4, Pdlim1,
Dstn, Canx, Iars1, Chmp5, Hnrnpk, Col2a1, Urod, Emc10, Pabir1, Lmcd1, Cisd1, Sec11a, Sorbs1, Vps51, Arf4, Sox18, Kank1, Ivns1abp, Arhgap21, Atp5f1c, Snx5, Tnfrsf12a, Baat, Bzw1, Dsp,
Ptgis, Atp5mc3, Pgk1, Ndel1, Inhbe, Med1, Pmpca, Nek9, Ubl3, Hspb6, C19h1orf198, Cxcl1, Lgals3bp, Egln1, Alox15, Tppp3, P4hb, Cpt1b, Arl2bp, Ldhal1, Osbpl9, Loxl1, Tpm4, Hbs1l, Eln,
Plat, Gdi2, Pdlim3, Per1, Glod5, Btg2, Cd48, Tns1, Ube2b, Mag, Ccdc141, Cnn3, Fth1, Ndufs7, Pgap6, Snrnp27, Dhrs11, Capn15, Casq1, Tcp11l2, Bpnt1, Snw1, Myadm, Hnrnpa1, Nedd4,
Hand1, Icam2, Pyroxd2, Gpc1, Anp32e, Klhl41, Ppfibp1, Penk, Timm21, Ndufb11, Cav1, Ddx50, Rrp7a, Fam120a, Rnpep, S100b, Enc1, Tgm2, Fam111a, Psme2, Ywhah, Bzw2, Pphln1, Adamts1, Actn2,
Entrep1, Col4a5, Polr1h, Rhoc, Xab2, Agrn, Sparcl1, Adprhl1, Clp1, Vegfa, Nap1l4, Dot1l, Cdk11bl1, Itpr3, Sh3bgr, Cox8b, Cdkn1a, Txn1, Ndufa5, Cavin2, Fkbp1a, Nlgn2, Mrps5, Anxa1, Mtch2,
Rpl6, Acta2, Mrps7, Mrpl54, Mfn2, Tmem50a, Cfl1, Col4a1, Nexn, Mlip, Retsat, Clu, Adora3, Fhl1, RGD1309362, Vdac3, Gpha2, Flna, Arl6, Sert1, Cnp, Lmod2, Tfam, Purb, LOC120101643,
Snx3, C1qc, Babam1, Arid2, Slain2, Rtn1, Jam2, Dusp3, Pecr, Sdhd, Bri3, Ccn2, Myh9, Tob2, Usp18, Ece1, Get4, Tubb4b, Dennd5a, Map4k3, LOC690109, Rab11fip5, Ankrd13c, Tspan12, Sorbs2,
Hopx, Sctr, Mgat3, Prph

Down-regulated or lower (320):
Acadm Acads Acat1 Acsl1 Acyp1 Add3 Agl Auh Ak3 Akap17a Amfr Anapc11 Ankmy2 Ankrd10 Anpep Apoo Armc10 Atp5f1a Atp5f1d Atp5mc2 Atp5mf Atp5po B3galnt1 Babam2 Bag3
Bag6 Bckdk Bola1 Bola3 Bsg Btf3 Bud31 C13h1orf115 C18h18orf32 C20h6orf136 Calm3 Camk2n1 Cbr4 Ccdc47 Ccdc80 Ccl6 Ccng1 Chchd3 Churc1 Ciao2a Ckm Clic5 Clpp Clpx Cmbl
Coa5 Col6a3 Cops6 Cops9 Copz1 Coq10a Coq9 Cox17 Cox5a Cox6a2 Cox7a2l Cox7b Crat Cs Csde1 Cxxc5 Cybc1 Cycs Dcn Dcxr Ddit4l Ddx24 Decr1 Dhrs7c Doc2g
Dpp7 Dusp8 Echdc2 Eef1b2 Efnb3 Efr3a Ehd2 Ehd4 Eif3h Eif5b-ps1 Emc2 Etf1 Etfb Fabp4 Fahd2a Fam162a Fam89b Fbxo11 Fech Fmc1 Folr1 Fos Gars1 Gja1 Glrx3
Glul Gnao1 Gtf2h5 Gypc H2az2 Habp4 Hadh Hectd1 Herpud1 Hhatl Hibadh Hikeshi Hk1 Hmga2 Hmgn1 Hprt1 Hrc Hspa5 Hspa8 Hspb8 Hspe1 Ibsp Id3 Idh3g Ier2
Igfbp5 Ikzf5 Itga7 Itgb1bp2 Itm2c Jade1 Kars1 Kdelr1 Kgd4 Klf4 Klf6 Krcc1 Lamp1 Lamtor2 Lamtor4 Laptm4b Ldaf1 Ldb3 Ldhb Lgals1 Lhfpl6 Ltap1 Ltbp4 Mavs Mccc1
Mcee Mcrip2 Mdh2 Me3 Mef2a Micos10 Mlycd Mmp14 Mmp15 Mpc1 Mrpl11 Mrpl16 Mrpl18 Mrpl27 Mrpl30 Mrpl41 Mrpl42 Mrpl45 Mrpl53 Mrps23 Mrps25 Msrb1 Myl3 Mylk3 Ndufa10l1
Ndufaf3 Ndufb10 Ndufb5 Ndufb7 Ndufb8 Ndufs2 Ndufv2 Nedd8 Nfib Cbfb Nit1 Nnt Nop53 Nop58 Nr2f6 Nrbp2 Nrep Nsa2 Nudt3 Nudt4 Obscn Oxr1 Pacc1 Pacsin2 Park7
Pcbp1 Pccb Pde4dip Pdk1 Pkig Pklr Pla2g5 Plaat3 Plbd1 Plekhf1 Plk2 Pln Plpp3 Plpp7 Pmvk Pnrc1 Polr2i Ppargc1a Ppp1r18 Prdx2 Prkar1a Psma4 Psmb3 Psmb7 Psmd12
Psmd4 Ptp4a3 Pts Qki Ran Rangrf Rbbp7 Rbis Rbm18 Rd3l RGD1561181 Rnase4 Rnaset2 Rnf7 Rpl10a Rpl12 Rpl23 Rpl29 Rpl32 Rpl39 Rps10 Rps11 Rps15 Rps17 Rps19
Rps20 Rps3a Rps5 Rps6 RT1-Da S100a13 S100a1 Samm50 Sar1b Scp2 Sdf4 Sdhb Selenbp1 Selenof Selenoh Selenop Sgcb Slc12a7 Slc35f5 Sln Smad5 Smap2 Smpd1 Sod1 Sod2 Son
Spink8 Spop St3gal5 St3gal6 Stmn1 Stx4 Suclg1 Sypl1 Tagln Tbca Tcea3 Timm13 Timp2 Tm9sf2 Tmcc2 Tmed4 Tmem126a Tmem222 Tmem256 Tmem38a Tmem82 Tmpo Tnfsf12 Tnni3 Tnni3k
Tpm1 Trim35 Tsen34 Txlnb Txndc15 Txnip Ube2g2 Ugp2 Uqcrc2 Use1 Usf2 Uxt Vdac2 Vegfb Wbp2 Ybx1 Ypel3 Zfand6 Zfp36l1
